# piperacetazine-7191

Organism: Homo sapiens
Source: Harmonizome dataset CMAP Signatures of Differentially Expressed Genes for Small Molecules
Set type: small molecule perturbation
Association: gene-small molecule associations by differential expression of gene following small molecule perturbation
Measurement: gene expression by microarray

Increased expression (98):
ADAM17, AP5Z1, APOC1, ARTN, BAIAP2, BTG2, BTRC, CASP2, CASP3, CCDC25, CDK13, CDKL3, CHRNA10, CIDEB, CLCF1, COQ7, CRYBG3, CTNS, CYP17A1, DNAI2, DNAJB4, DVL3, EDRF1, EHBP1L1, ELL2,
ELSPBP1, ENTREP1, EPOR, FHL1, GABARAPL1, GABPA, GADD45G, H2AC14, H2BC4, HMGCS1, HNRNPA3P1, HNRNPU, IFI35, INSIG1, ITPR1, KIFC3, KMT2A, KRT17, LNPEP, LPIN1, LY6G6C, LZTFL1, LZTR1, MAF, MALT1,
MAP2K5, MAP4, MARK4, MBNL2, MFN2, MICAL3, MPP2, MTA2, MVD, MVK, NEAT1, NEDD9, NUPR1, OSMR, OVOL1, PBXIP1, PDE4DIP, PLAAT2, PLCB1, PLK4, RBBP9, RCAN1, REM1, RGS10, RMND5A,
RRP12, SAMD4A, SEMA3B, SIX3, SLC11A1, SLC29A1, SLC6A6, SUGP1, TAFAZZIN, TNFRSF10B, TRAF3, TRD, UPP1, VEGFB, VIPR2, VN1R1, WDFY3, WLS, YIPF4, ZC3HAV1, ZFP30, ZFP36L2, ZNF639

Decreased expression (97):
ALS2CL, ANKZF1, ARID4A, ASPHD1, BAP1, BTBD2, C5, CACNG4, CCZ1B, CENPB, CHEK2, CUEDC1, DGKD, DIP2A, DNA2, DNAJB2, DNMBP, DUSP22, DYNC2I1, EIF5A2, ENTPD5, FAAP24, FAM53B, FGGY, FKBPL,
GAB2, GHR, GLI3, GPR19, GRINA, H2BC17, H4C11, HECTD4, IGFLR1, KAT2A, KPTN, LRP3, LRRC37A2, MAST3, MATCAP2, MATK, MED15, MITF, MMP15, MMP9, MRM1, MTERF1, MYO9A, NBEAL2, NLK,
PECR, PEX14, PHACTR4, PLD3, PLEKHO1, PNPLA6, PTBP2, RAB33B, RANGRF, RHPN1-AS1, RIBC2, RNF31, RNF38, RPAP1, RPL13P5, SARS2, SEZ6L2, SH2D4A, SLC9A2, SMAD7, STRN4, SUZ12P1, TAF15, TBX19, TEDC2,
TGFBRAP1, TM7SF3, TMA16, TMC5, TMUB2, TNS2, TOP6BL, TRAIP, TRIM25, TRMT13, TSPAN15, TUBA3D, TUT1, TUT7, USP6, UTP20, VASH2, VPS39, WDCP, XAB2, ZBED1, ZNF180
